Organism: Homo sapiens
Source: Enrichr library LINCS L1000 Chem Pert Consensus Sigs
Set type: genes differentially expressed after treatment with a drug or compound
Resource: https://maayanlab.cloud/sigcom-lincs/#/Download

Up-regulated or higher (245):
ABCD3 ACAA1 ACADM AGT ALCAM ALDH3B2 ALG8 ANOS1 AP5M1 ARHGDIB ARL5A ATP1A1 ATP6V1D AURKA AURKB B4GAT1 BAX BAZ1A BEX3 BORA BST2 BUB1 CA2 CADM1 CANT1
CARMIL1 CBX1 CCNA2 CCNB1 CCNE2 CCNF CD200 CD93 CD99 CDC123 CDC20 CDC42 CDC42SE1 CDCA3 CDK1 CDKN3 CFI CHI3L2 CHL1 CKS2 CLNS1A CNR1 COL3A1 COL6A1 COPS4
CP CPT1A CRABP1 CTSH CX3CR1 CXCL8 CYB5R2 CYCS DAXX DCUN1D1 DDX3Y DEPDC1 DHRS2 DLAT DLGAP5 DLK1 DLST DNAJA1 DPP3 DPYSL3 EFHD1 EIF1AY ELF1 ENOPH1 ENTPD1
EPCAM ERH EVI2A FADD FAR2 FASTKD1 FEZ2 FKBP5 FNBP1 GAL GBP1 GBP2 GCH1 GIMAP6 GINS1 GJA1 GPATCH8 GPC3 GPM6B GTF2E1 GTSE1 GUCY1A1 HAL HES1 HEY1
HMGN3 HMMR HPGD HSD17B2 HSPA8 HSPH1 ICAM2 ID3 IFI44 IFIH1 IL1B INSR INTS6 ISOC1 ITGAV KDM5D KIF14 KIF20A KIFC1 KLHL9 KPNA3 LAMC1 LAPTM5 LCP1 LMNB1
LMO3 LPL LRIG1 LY75 MAD2L1 MAGEA3 MARCKS MBP MCM4 MECOM METTL18 MEX3D MPHOSPH6 MREG MRPL12 MRPL15 MRPL57 MXRA5 MYD88 MYH10 MYRF NARS2 NID1 NMI NR2F6
NUCKS1 NUP62 OBSL1 PAK1 PBK PBX1 PBX3 PCLAF PCSK6 PEG3 PIK3R3 PLAC8 PLEKHJ1 PLK1 PODXL POMP POSTN PPA1 PPFIBP2 PPIF PPP2R1B PRKCB PRPS2 PTDSS1 PTGER3
RAB13 RAB25 RAD23B RANBP6 RBMX RCHY1 RDX RFTN1 RGS3 RGS5 RHOG RMI1 RPP38 RRAS2 S100A8 SALL2 SAMSN1 SDC2 SDHD SELENOP SERHL2 SERPINB9 SERPINH1 SFRP1 SLC1A1
SLC25A15 SLC26A2 SLIRP SLPI SMCO4 SNRPE SORL1 SOX4 SPON2 STAR STARD7 STEAP3 SUCLA2 SUV39H1 TAGLN2 TCFL5 TCP1 TGFB3 THAP12 THY1 TIMM9 TMSB15A TNFSF13 TPX2 TRIM22
TRPM4 TRPS1 TSEN2 TSPAN8 UBE2E1 UBE2S UBR7 UCP2 UFC1 UMPS VDAC3 VSNL1 YLPM1 ZBED5 ZC3H4 ZC3HAV1 ZNF410 ZNF415 ZW10 ZWILCH

Down-regulated or lower (236):
INSIG2, LGMN, SPAG9, ATF3, NR3C1, PEG10, TFF1, SLC1A4, GOLT1B, S100A6, WBP2, PPP1R15A, TSC22D3, TP63, STC2, KRT6A, RGS12, FHL1, NBL1, SRPX, MFAP5, NFIL3, MTHFD2, TPD52L1, FKBP11,
ST3GAL5, PLPP3, TGFBR3, CSTA, REG1B, ARHGEF2, GCLC, AKAP12, TCN1, E2F2, SLC7A11, CUX1, PDZD8, COMP, SCD, GNG11, FOXJ3, SRC, NT5E, CEACAM8, SPAG4, MET, RRAGC, COG7, ATF4,
DDIT4, TM7SF2, STOM, EIF1, HMOX1, COG5, CD38, OLFM4, PRUNE2, GSAP, LGR5, LSS, SLC47A1, AGTR1, UCHL1, FAXDC2, MXI1, TFPI2, IFRD1, TUBA1A, TPSB2, QPCT, TGFBI, SLC44A4, PIEZO1,
CBX7, DNAJB9, MBNL2, GREM1, TPM2, MEOX2, GADD45A, CPA3, WIPI1, XPOT, OPN3, ARFGAP3, CHMP4A, IGFBP6, FABP4, TRIB3, HSPB8, PPOX, COBLL1, SERTAD2, MICAL1, HLA-DQA1, INHBA, FBN2, SPOCK1,
DAB2, GLRX, TRAM1, NXN, SH3BGR, SGK1, REG3A, PAN2, SYNE1, OGA, PMAIP1, SHMT2, PFKFB3, TRAF5, ELOVL4, BNIP3, SERPINB2, YBX3, DES, FXYD1, NR4A1, HMGCS1, IRS2, MT1M, NEFH,
BPGM, NR2F2, IGLL1, ID4, PSPH, NUP85, MGLL, SIRPA, HOXB2, RABAC1, AKR1B1, GATAD1, TRIO, SIK1, GAREM1, LDOC1, HAGH, FSD1, UBR4, PAPSS2, PMP22, EDEM1, MYO1B, EML3, LCN2,
GREB1, MAP7, SORBS1, P4HB, PHGDH, LGALS1, MAP1LC3B, SYT1, CXCL12, SLC16A4, JAG1, PHLDA1, MSMO1, CTBP2, PSAT1, SQSTM1, CYP1B1, POU4F1, HSPA6, CDH2, PLAGL1, IGFBP2, FADS3, LONP1, LGALS3,
TGM2, NUPR1, FBXO11, CLTC, SLC16A6, SLC7A1, CEBPG, CTH, TXNIP, SFN, FGFR3, CST6, MAN1A1, ATP6V1G1, GDF15, ITGA6, SLC30A1, PCOLCE2, TPSAB1, CCNG2, FADS1, KCNK3, ADH1B, SLC3A2, BBIP1,
PLAT, AREG, DDIT3, AOX1, FIS1, SPINK4, CYP51A1, FAM50A, OAT, CSGALNACT2, ELP1, ASNS, CRABP2, SLC7A5, PCK2, DERL1, HERPUD1, PDGFD, SPINK2, GPR137B, CAV2, HSPA9, UGCG, GABARAPL1, COXFA4L2,
PPP1R3C, BLVRB, PILRB, REG1A, CEMIP, ABCB1, RBPMS, RHOQ, CDKN1A, BNIP3L, INSIG1

Gene list: UNC-0321
